Organism: Homo sapiens
Source: Enrichr library LINCS L1000 Chem Pert
Set type: genes differentially expressed after treatment with a drug or compound
Resource: https://clue.io/

Up-regulated or higher (100):
- JUP (junction plakoglobin)
- FXR1 (FMR1 autosomal homolog 1)
- ASCL1 (achaete-scute family bHLH transcription factor 1)
- COL2A1 (collagen type II alpha 1 chain)
- PAK6 (p21 (RAC1) activated kinase 6)
- DNAJB1 (DnaJ heat shock protein family (Hsp40) member B1)
- HSP90AB1 (heat shock protein 90 alpha family class B member 1)
- GLUL (glutamate-ammonia ligase)
- SLC29A1 (solute carrier family 29 member 1 (Augustine blood group))
- RGS1 (regulator of G protein signaling 1)
- N4BP2L1 (NEDD4 binding protein 2 like 1)
- KIF20A (kinesin family member 20A)
- CAPN6 (calpain 6)
- SPR (sepiapterin reductase)
- PROM1 (prominin 1)
- PTPRN2 (protein tyrosine phosphatase receptor type N2)
- NEDD4L (NEDD4 like E3 ubiquitin protein ligase)
- CITED2 (Cbp/p300 interacting transactivator with ED-rich tail 2)
- LTF (lactotransferrin)
- BCHE (butyrylcholinesterase)
- MYH10 (myosin heavy chain 10)
- FCGR3B (Fc gamma receptor IIIb)
- TSPYL5 (TSPY like 5)
- ADIRF (adipogenesis regulatory factor)
- HACD2 (3-hydroxyacyl-CoA dehydratase 2)
- HSP90B1 (heat shock protein 90 beta family member 1)
- NDC80 (NDC80 kinetochore complex component)
- HSPD1 (heat shock protein family D (Hsp60) member 1)
- UBE2C (ubiquitin conjugating enzyme E2 C)
- CEBPD (CCAAT enhancer binding protein delta)
- SLC2A3 (solute carrier family 2 member 3)
- GALNT12 (polypeptide N-acetylgalactosaminyltransferase 12)
- ACSL1 (acyl-CoA synthetase long chain family member 1)
- PCYOX1 (prenylcysteine oxidase 1)
- HAL (histidine ammonia-lyase)
- B3GNT1
- TMEM97 (transmembrane protein 97)
- DDIT4 (DNA damage inducible transcript 4)
- TMC5 (transmembrane channel like 5)
- TOB1 (transducer of ERBB2, 1)
- NEBL (nebulette)
- ERBB3 (erb-b2 receptor tyrosine kinase 3)
- HSPA8 (heat shock protein family A (Hsp70) member 8)
- PEBP1 (phosphatidylethanolamine binding protein 1)
- COL3A1 (collagen type III alpha 1 chain)
- MYO5C (myosin VC)
- PTK2B (protein tyrosine kinase 2 beta)
- TMSB15A (thymosin beta 15A)
- ATP9A (ATPase phospholipid transporting 9A)
- WFS1 (wolframin ER transmembrane glycoprotein)
- HSD17B11 (hydroxysteroid 17-beta dehydrogenase 11)
- NNT (nicotinamide nucleotide transhydrogenase)
- TBC1D8 (TBC1 domain family member 8)
- MTUS1 (microtubule associated scaffold protein 1)
- TBC1D15 (TBC1 domain family member 15)
- ADI1 (acireductone dioxygenase 1)
- MBNL2 (muscleblind like splicing regulator 2)
- NAV2 (neuron navigator 2)
- RBM47 (RNA binding motif protein 47)
- AURKA (aurora kinase A)
- ATP6V1D (ATPase H+ transporting V1 subunit D)
- FGFR2 (fibroblast growth factor receptor 2)
- BRD8 (bromodomain containing 8)
- GOLGB1 (golgin B1)
- TSPAN13 (tetraspanin 13)
- GPX3 (glutathione peroxidase 3)
- DNAJA1 (DnaJ heat shock protein family (Hsp40) member A1)
- KIF2C (kinesin family member 2C)
- HECA (HECA ribonucleoprotein granule regulator)
- PPL (periplakin)
- ST3GAL6 (ST3 beta-galactoside alpha-2,3-sialyltransferase 6)
- GABARAPL1 (GABA type A receptor associated protein like 1)
- GPM6B (glycoprotein M6B)
- BUB1 (BUB1 mitotic checkpoint serine/threonine kinase)
- TMBIM6 (transmembrane BAX inhibitor motif containing 6)
- PIK3R3 (phosphoinositide-3-kinase regulatory subunit 3)
- HSPH1 (heat shock protein family H (Hsp110) member 1)
- KLF5 (KLF transcription factor 5)
- RGS2 (regulator of G protein signaling 2)
- GFPT1 (glutamine--fructose-6-phosphate transaminase 1)
- SLC2A10 (solute carrier family 2 member 10)
- CHI3L1 (chitinase 3 like 1)
- C1orf54 (chromosome 1 open reading frame 54)
- DDX3Y (DEAD-box helicase 3 Y-linked)
- ASPM (assembly factor for spindle microtubules)
- GDPD5 (glycerophosphodiester phosphodiesterase domain containing 5)
- MUC5B (mucin 5B, oligomeric mucus/gel-forming)
- ENPP4 (ectonucleotide pyrophosphatase/phosphodiesterase 4)
- UTP14C (UTP14C small subunit processome component)
- OSBPL11 (oxysterol binding protein like 11)
- YKT6 (YKT6 vesicular SNARE protein)
- UCP2 (uncoupling protein 2)
- NISCH (nischarin)
- VNN1 (vanin 1)
- CCDC28A (coiled-coil domain containing 28A)
- EMP2 (epithelial membrane protein 2)
- CDH1 (cadherin 1)
- AGR2 (anterior gradient 2, protein disulphide isomerase family member)
- COBL (cordon-bleu WH2 repeat protein)
- C4BPA (complement component 4 binding protein alpha)

Down-regulated or lower (144):
- GNAS (GNAS complex locus)
- TGFBI (transforming growth factor beta induced)
- ELK3 (ETS transcription factor ELK3)
- CCL2 (C-C motif chemokine ligand 2)
- KLF4 (KLF transcription factor 4)
- ABL1 (ABL proto-oncogene 1, non-receptor tyrosine kinase)
- TRBC1 (T cell receptor beta constant 1)
- ITGAV (integrin subunit alpha V)
- TIMM8B (translocase of inner mitochondrial membrane 8 homolog B)
- SERPINE2 (serpin family E member 2)
- SLC35F2 (solute carrier family 35 member F2)
- SPHK1 (sphingosine kinase 1)
- PDGFD (platelet derived growth factor D)
- ALDH1A3 (aldehyde dehydrogenase 1 family member A3)
- AMDHD2 (amidohydrolase domain containing 2)
- NRG1 (neuregulin 1)
- MMP2 (matrix metallopeptidase 2)
- SPINK2 (serine peptidase inhibitor Kazal type 2)
- TMEM158 (transmembrane protein 158)
- SERPINE1 (serpin family E member 1)
- KLF6 (KLF transcription factor 6)
- BIRC3 (baculoviral IAP repeat containing 3)
- IGLJ3 (immunoglobulin lambda joining 3)
- SEMA3C (semaphorin 3C)
- IER3 (immediate early response 3)
- TLE1 (TLE family member 1, transcriptional corepressor)
- UPP1 (uridine phosphorylase 1)
- RFTN1 (raftlin, lipid raft linker 1)
- TUBB2A (tubulin beta 2A class IIa)
- CYP1B1 (cytochrome P450 family 1 subfamily B member 1)
- NFKBIA (NFKB inhibitor alpha)
- RELB (RELB proto-oncogene, NF-kB subunit)
- NRCAM (neuronal cell adhesion molecule)
- STUB1 (STIP1 homology and U-box containing protein 1)
- CLIC4 (CLIC family member 4)
- F2RL1 (F2R like trypsin receptor 1)
- CCL19 (C-C motif chemokine ligand 19)
- FAM216A (family with sequence similarity 216 member A)
- PRSS2 (serine protease 2)
- MYBL1 (MYB proto-oncogene like 1)
- C3 (complement C3)
- SOX9 (SRY-box transcription factor 9)
- JUN (Jun proto-oncogene, AP-1 transcription factor subunit)
- DLX2 (distal-less homeobox 2)
- MT1X (metallothionein 1X)
- TRIB2 (tribbles pseudokinase 2)
- PUS7 (pseudouridine synthase 7)
- TUBB2B (tubulin beta 2B class IIb)
- PLAT (plasminogen activator, tissue type)
- ATF3 (activating transcription factor 3)
- BNIP3 (BCL2 interacting protein 3)
- TNC (tenascin C)
- GATA6 (GATA binding protein 6)
- PLAU (plasminogen activator, urokinase)
- DUOX2 (dual oxidase 2)
- INHBA (inhibin subunit beta A)
- WNT5A (Wnt family member 5A)
- FABP7 (fatty acid binding protein 7)
- STK17A (serine/threonine kinase 17a)
- IL32 (interleukin 32)
- AK4 (adenylate kinase 4)
- VCAN (versican)
- MAP1B (microtubule associated protein 1B)
- POLD4 (DNA polymerase delta 4, accessory subunit)
- ADGRG1 (adhesion G protein-coupled receptor G1)
- LMCD1 (LIM and cysteine rich domains 1)
- RAB32 (RAB32, member RAS oncogene family)
- COL10A1 (collagen type X alpha 1 chain)
- NOP16 (NOP16 nucleolar protein)
- COMP (cartilage oligomeric matrix protein)
- PEA15 (proliferation and apoptosis adaptor protein 15)
- RBP1 (retinol binding protein 1)
- INSIG1 (insulin induced gene 1)
- THBS1 (thrombospondin 1)
- DPYSL3 (dihydropyrimidinase like 3)
- LOXL1 (lysyl oxidase like 1)
- ADAMTS1 (ADAM metallopeptidase with thrombospondin type 1 motif 1)
- SNAI2 (snail family transcriptional repressor 2)
- MVP (major vault protein)
- MYC (MYC proto-oncogene, bHLH transcription factor)
- GLIPR1 (GLI pathogenesis related 1)
- ALB (albumin)
- RRS1 (regulator of ribosome synthesis 1)
- COPS7A (COP9 signalosome subunit 7A)
- TGFA (transforming growth factor alpha)
- TCTA (T cell leukemia translocation altered)
- DUSP10 (dual specificity phosphatase 10)
- SERTAD2 (SERTA domain containing 2)
- ADAM12 (ADAM metallopeptidase domain 12)
- SFRP4 (secreted frizzled related protein 4)
- ACAT2 (acetyl-CoA acetyltransferase 2)
- TM4SF1 (transmembrane 4 L six family member 1)
- REG1A (regenerating family member 1 alpha)
- CCR7 (C-C motif chemokine receptor 7)
- CYP1A1 (cytochrome P450 family 1 subfamily A member 1)
- EMP1 (epithelial membrane protein 1)
- MCL1 (MCL1 apoptosis regulator, BCL2 family member)
- TAX1BP3 (Tax1 binding protein 3)
- GFPT2 (glutamine--fructose-6-phosphate transaminase 2)
- MAMLD1 (mastermind like domain containing 1)
- LIF (LIF interleukin 6 family cytokine)
- MARCKSL1 (MARCKS like 1)
- IGFBP3 (insulin like growth factor binding protein 3)
- CXCL12 (C-X-C motif chemokine ligand 12)
- IGHM (immunoglobulin heavy constant mu)
- CXCL14 (C-X-C motif chemokine ligand 14)
- PHLDA2 (pleckstrin homology like domain family A member 2)
- CFLAR (CASP8 and FADD like apoptosis regulator)
- EPHB2 (EPH receptor B2)
- FZD7 (frizzled class receptor 7)
- PDGFA (platelet derived growth factor subunit A)
- GRB10 (growth factor receptor bound protein 10)
- SSBP2 (single stranded DNA binding protein 2)
- AKAP12 (A-kinase anchoring protein 12)
- CYTH1 (cytohesin 1)
- SERPINB2 (serpin family B member 2)
- ADM (adrenomedullin)
- HMGCS1 (3-hydroxy-3-methylglutaryl-CoA synthase 1)
- LOX (lysyl oxidase)
- MOK (MOK protein kinase)
- JCHAIN (joining chain of multimeric IgA and IgM)
- PRKCA (protein kinase C alpha)
- JAG1 (jagged canonical Notch ligand 1)
- COL5A1 (collagen type V alpha 1 chain)
- EGR1 (early growth response 1)
- POU2AF1 (POU class 2 homeobox associating factor 1)
- ATP5MC1 (ATP synthase membrane subunit c locus 1)
- REG3A (regenerating family member 3 alpha)
- DHRS2 (dehydrogenase/reductase 2)
- SATB2 (SATB homeobox 2)
- ANPEP (alanyl aminopeptidase, membrane)
- TNFRSF12A (TNF receptor superfamily member 12A)
- AXL (AXL receptor tyrosine kinase)
- FOSL1 (FOS like 1, AP-1 transcription factor subunit)
- REG1B (regenerating family member 1 beta)
- PDGFRA (platelet derived growth factor receptor alpha)
- UCHL1 (ubiquitin C-terminal hydrolase L1)
- SPON1 (spondin 1)
- GNA15 (G protein subunit alpha 15)
- TNFAIP3 (TNF alpha induced protein 3)
- MMP7 (matrix metallopeptidase 7)
- WT1 (WT1 transcription factor)
- ETS1 (ETS proto-oncogene 1, transcription factor)
- RRAS2 (RAS related 2)

Gene list: LJP005 HA1E 24H-NVP-AUY922-0.37
